BRD-K84792586
Homo sapiens, Harmonizome dataset LINCS L1000 CMAP Chemical Perturbation Consensus Signatures

Set type: small molecule perturbation
Association: gene-small molecule associations by differential expression of gene following small molecule perturbation
Measurement: gene expression by L1000 assay

Increased expression (22):
APBB2, EFHC1, CCN6, PKNOX2, DUSP2, PSMD9, STAMBPL1, OLIG2, CALCR, CTNND1, CD302, ZNF814, TCFL5, TZMP1, HSD17B10, EFNB3, DCAF1, GALR1, CHMP2A, STXBP5L, RNF130, ANKRD1

Decreased expression (26):
- NR2F6 (nuclear receptor subfamily 2 group F member 6)
- GGTLC2 (gamma-glutamyltransferase light chain 2)
- POLH (DNA polymerase eta)
- HYAL4 (hyaluronidase 4)
- KDM5A (lysine demethylase 5A)
- KSR1 (kinase suppressor of ras 1)
- PTK2 (protein tyrosine kinase 2)
- OCEL1 (occludin/ELL domain containing 1)
- MBNL2 (muscleblind like splicing regulator 2)
- COLQ (collagen like tail subunit of asymmetric acetylcholinesterase)
- PHB1 (prohibitin 1)
- RPS6KA5 (ribosomal protein S6 kinase A5)
- ZNF696 (zinc finger protein 696)
- TRH (thyrotropin releasing hormone)
- G3BP1 (G3BP stress granule assembly factor 1)
- NKX6-1 (NK6 homeobox 1)
- ZNF623 (zinc finger protein 623)
- CLSTN2 (calsyntenin 2)
- RPAP2 (RNA polymerase II associated protein 2)
- KRT3 (keratin 3)
- SLC7A9 (solute carrier family 7 member 9)
- AMELY (amelogenin Y-linked)
- TUBGCP5 (tubulin gamma complex component 5)
- ALDOA (aldolase, fructose-bisphosphate A)
- STAT5B (signal transducer and activator of transcription 5B)
- EPHA3 (EPH receptor A3)
